Granule Replenishment Postinjury Nestin GSE100941 1
Mus musculus, Enrichr library RNAseq Automatic GEO Signatures Mouse

Study: GSE100941
Set type: genes differentially expressed between conditions of a GEO RNA-seq study

Up-regulated or higher (250):
Ihh, Hba-a1, Cstad, Pappa2, Hbb-bs, Rhbg, Clvs1, Fxyd6, Ankrd35, Prss50, B4galnt1, Dpp6, Slc17a6, Gm7694, Pcdhb14, Tac2, Tgfb3, Adamts2, Slc30a3, Agt, Igdcc3, Gstm2, Slco4a1, Ghr, Elf3,
Pth1r, Ncan, Syne4, Mast3, Cbs, Adamts5, Arhgef25, Npnt, Rspo2, Pcdhb22, Fgf2, Ca14, Cuzd1, Fcgrt, Nanos1, Xlr4c, Sc5d, Scara3, Cntn3, Rimklb, Kcnk9, Aqp4, Tspan2, Htr2a, Svep1,
Slc22a4, Gm12191, Mfge8, Ptpn3, Lcat, Prr35, Frmpd1, D830030K20Rik, Hba-a2, Reps2, Grin2b, Cacna1e, Sdc4, Dennd3, Tbx3, Eomes, Camsap3, F3, Tbx2, Aatk, Nqo1, Slc35g2, Nemp2, Hsd17b11, Lss,
Pde3a, Dsp, Kdelr3, Timp4, Porcn, Pcyt2, Btbd3, Gper1, Gm8752, Impg2, Lbx1, Clcf1, Zfp512b, Serpinb1a, Sult1a1, Hbb-bt, Atxn1, Als2cl, Akap7, Mab21l2, Cp, Nlrp5-ps, Tunar, Skor1, Lhx5,
Cbx7, Slc7a10, Adam11, Cnpy1, Reep6, Gpr158, Pla2g3, Ccdc78, Mboat2, Casp8, Mmp17, Slc6a5, Cdh3, Hey2, Trub1, Erc2, Lrba, Qrfp, Rnf215, Kcnq4, Ifi30, Pde9a, Ampd3, Gnb3, Cd83,
Bcan, Tm7sf2, Mpzl2, Cacna1c, Amigo2, Gm12854, Esrrg, Rpl17-ps8, Grm7, Loxl1, Col15a1, Adamts3, Csf1, Fbxo10, Kdm6a, Selenop, Ngef, Etnk2, Prss23, Crtac1, Adamts15, Gata2, Fgf12, Tnxb, Ebf4,
Masp1, Pdgfrb, Prmt2ip, Fermt1, Spock1, Col8a2, Gpr37l1, Il13ra1, Csad, Pcdhb20, Dop1b, Ctsf, Rorb, Bmal1, Fam107a, Susd5, Col2a1, Smpdl3a, Slc44a2, Cd74, Etv4, Slc25a34, Nxph4, Cdh26, Itga11,
Glra2, Thbd, Hsd11b1, Lsamp, Mast4, Gm3752, Lgi1, Ctxnd1, Grm1, Gstm1, Spred3, Ecm2, Pou6f1, Cdh1, Syt1, Rbp3, Lama4, 1700020L24Rik, Abcc8, Clec14a, Kcnh6, Gjc3, L1cam, Prss35, Kank3,
Mnmip1, Galnt15, Ncmap, Mgp, Actl6b, Col6a3, Samd3, Mturn, Kit, Irx4, Gm14393, RP24-560O24.2, Gm4366, Gpr31b, Arl4d, Edar, Pax2, Stat5a, Ccn3, Gm5687, Clasrp, Igfbp6, Ltbp1, Adra2c, Adamts10,
Naaa, Prrt4, Stard13, Lrtm2, Gm45234, Tmem114, Sema4b, Gm16042, Bbox1, Prrt1, Htra1, Gm14387, Rbms3, Klhl33, Cntnap4, Pced1b, Il11ra2, Adcy9, Fgf1, Lmx1a, Grp, C4b, Pdgfrl, Abi3bp, Sema4g

Down-regulated or lower (250):
Abtb3, Acot7, Acsm5, Actc1, Adamts14, Adamtsl1, Adgrv1, Adrb2, Aen, Alox5, Alx4, Angptl2, Ank2, Ano3, Anp32b, Antxr2, Apbb1ip, Apod, Arhgap19, Arhgap8, Arhgef33, Arl4c, Asap1, Ass1, Atoh1,
Bbc3, Bcar1, Bcl11b, Bfsp2, Btn1a1, C5ar1, Ca2, Ca3, Hpca, Cacng2, Cadm1, Calb1, Caln1, Carnmt1, Cav3, Cbln4, Ccdc85c, Ccdc87, Ccl12, CCL21C, Ccl4, Ccl7, Ccna2, Ccnb2, Ccnd1,
Ccng1, Cdh15, Cdh20, Cdhr1, Cdk6, Cdkn1a, Cdr2, Cend1, Cldn2, Clic6, Clmp, Cltb, Cntnap5b, Cog7, Col22a1, Col27a1, Cox6b2, Crispld1, Crmp1, Cyb5r3, D630003M21Rik, Ddit4l, Dglucy, Dhx32, Dlgap5,
Doc2a, Doc2b, Eda2r, Eif2s3y, Epb41l2, Epb41l4b, Epha8, Ephx1, Exoc2, Exoc4, Fas, Fbln1, Fgf8, Flnc, Foxa2, Foxj1, Foxo6, Fut8, Galntl6, Glb1l2, Gm10193, Gm10259, Gm10335, Gm11541, Gm11868,
Gm15899, Gm3373, Gm37240, Gm38317, Gm5913, Gm6206, Gm6397, Gm7332, Gm7367, GM9747, Gm9790, Gnai1, Gpr26, Gpr84, Grid2ip, H2aj, H2bc4, H2bc9, H4c9, Hk2, Hs3st5, Hspa12a, Hspb8, Hsph1, Icmt,
Igfbp7, Il1a, Ildr2, Insm2, Irs1, Jun, Junb, Kcnab1, Kcne1, Kcns2, Kif5b, Kmt5a, Lama5, Lap3, Lgals1, Lilrb4a, Lpgat1, Mamdc2, Map1b, Map3k1, Map3k20, Ebf3, Meis2, Mgmt, Mns1,
Mrc1, Mxra7, Myo10, Myod1, Nalcn, Nefh, Net1, Ngfr, Nkd1, Nmrk1, Nxph3, Obscn, Olig3, Osbp2, Pakap, Pdcd4, Pde1c, Pde4dip, Pdgfa, Phlda3, Plau, Plekhg3, Plk1, Plxnb2, Pmaip1,
Popdc1, Ppp1r14a, Ppp2r2c, Pramel3c, Prokr1, Prrg4, Psat1, Psrc1, Ptch1, Ptch2, Pgf, Ralgps2, Rassf3, Rbks, Rhod, Rnd3, Robo2, Rprml, Rps15a-ps7, Rps2-ps5, Rrad, Rtn4r, Runx1t1, Scn5a, Scn7a,
Sema7a, Sesn2, Sfrp1, Sgca, Sh3pxd2a, Skor2, Slc2a9, Slc39a11, Slc39a12, Slc66a3, Smc2, Sowaha, Sox18, Spata31f1a, Sstr2, St6galnac5, Stac2, Stra6, Sult4a1, Svop, Synpo, Syt13, Sytl1, Tacr3, Tbata,
Tex16, Tll1, Tlx3, Tnf, Tnfrsf10b, Tpcn1, Tprn, Trhde, Trp53inp1, Tshz3, Txlnb, Ube2c, Ucp2, Usp46, Uty, Vat1l, Vip, Vps36, Vsx2, Vwa2, Wasf3, Zfp185, Zfp365, Zfp781b, Zmat3
